CPC016 NPC 24H-teniposide-10.0
Homo sapiens, Enrichr library LINCS L1000 Chem Pert

Set type: genes differentially expressed after treatment with a drug or compound
Resource: https://clue.io/

Up-regulated or higher (91):
ABCA5 ABCA6 AFF1 AKAP13 AKAP9 AKR1C3 ANP32E AOX1 APOE ATN1 ATP6V0E1 BLTP1 BRD3OS BTF3P11 CAPG CAPN7 CCND2 CDK8 CEBPZ CLCNKB CMC4 CSK CTRB2 CXCR5 CYCS
CYP1A2 DENND2D DGAT1 DICER1 DLEC1 DLGAP4 DTNA DUSP22 EI24 ENDOU EPHX2 FZD3 GABRB3 GNL2 GNL3L GUF1 HADHA HAVCR1 HOXC10 IDUA IGHMBP2 IL16 INF2 ING1 ITGA5
ITPR1 IVD KCNJ12 KCNMA1 KCTD7 KLHL9 LDHC LGR5 LMO4 LMX1B LOXL2 LSM12 MAP2K2 MBNL1 MEIS3P1 MT1G MTMR7 NABP1 NBR1 NCR3 NEU2 NR0B1 NR0B2 NRXN2 NUBP2
NUDT9 OR1D2 ORC1 OTOF PRPF4 PRX PSMD4 RASGRF1 SH3BP5 SNAP25 SRCAP TBC1D1 TCP11L1 THAP9 ZNF10 ZNF646

Down-regulated or lower (190):
ABCC3, ABCE1, ACAT1, ACOT9, ADAM28, ADCY2, ADGRB3, AKT1, ALAD, ALDH18A1, ALDH1A3, ALPG, AMACR, AMD1, ANKRD36BP2, ANXA7, APBB2, APOC4, APOE, APPBP2, APRT, ARF5, ARHGAP1, ARHGAP25, ARHGDIB,
ARPP19, ASGR2, ASPH, ASS1, ATP5MJ, ATP6V1D, ATP8B2, BAD, BCAR3, BCAT1, BCL7A, BHLHE40, BLCAP, BMP1, BTBD7, C2CD2, C2CD2L, CACFD1, CADM4, CALB2, CALM1, CALR, CAPNS1, CAPRIN1, CAPRIN2,
CASP1, CASP3, CCDC81, CCNA1, CCR1, CD164, CD86, CDC14A, CDC25A, CDC27, CDH4, CDK16, CDK2, CDKN2D, CEACAM5, CEBPE, CEP68, CHKA, CHMP2B, CIAO1, CIAO3, CLU, CNIH1, CNPY2, CNTLN,
COA1, COPE, CORO1A, CPLANE1, CPNE6, CRB1, CRYBB2P1, CSGALNACT2, CSNK1A1, CSPG5, CTNND1, CYP1A1, CYP2A6, DCAF15, DEGS1, DHRS2, DNAJC6, DNAJC9, DOK4, ECPAS, EED, EGFR, EGR4, EHBP1, EID1,
ELAVL1, EMC9, ENSA, ESRRA, ETAA1, EVX1, EXOSC2, EYA2, FBXW7, FGFR2, FOLH1, GABRR2, GALNT1, GAPVD1, GATA4, GBE1, GCAT, GGA1, GRID2, GRK3, GRN, GTPBP4, H2AZ2, HBB, HES1,
HFE, HIF3A, HNRNPA3, HNRNPL, HROB, HSPB1, IDH2, IDH3G, IFRD1, ILK, KCNA6, KIAA0319L, KIFBP, KPLCE, LAGE3, LILRB3, LINC00574, LINC01558, LOC100287483, LSR, MAPKAPK5, MEST, METRN, MFNG, MIA2,
MSH6, MTFR1, MYL9, NAV2, NAXD, NET1, NGRN, NTRK2, PAFAH1B3, PIP4K2B, PNKP, PPFIBP2, PSG6, PTK2, RADX, RAI14, REX1BD, RITA1, RLBP1, SINHCAF, SNCA, STAMBP, STAT5B, STK25, STX1A,
TEDC2, TGFBR2, TIMM17B, TMCO1, TOP2A, TRAPPC13, VPS28, WDTC1, YME1L1, ZNF783, ZNF787, ZNF79, ZNHIT2, ZNHIT3, ZNHIT6
